# MGS765 Murine age12wk quad Mbnl1 KO v WT GSE14691

Organism: Mus musculus
Source: Enrichr library SysMyo Muscle Gene Sets
Set type: genes differentially expressed in disease samples or models against controls
Resource: http://sys-myo.rhcloud.com/

Up-regulated or higher (246):
0610009L18Rik, 2310022B05Rik, A930003A15Rik, Abat, Abcb1b, Abracl, Acot10, Acot9, Adgre1, Ahnak2, Akr1b8, Ampd3, Ank3, Ankrd10, Ankrd37, Ankrd46, Anxa1, Anxa2, Aoc3, Ap1s2, Apobec1, Apobec2, App, Arl6ip5, Armc10,
Armh4, Asap2, Asph, Aspn, Atp1b4, Atp6v0e, Atrnl1, B4galt6, Bgn, Bhlhb9, Brk1, C1qtnf3, Calml4, Camk2d, Capg, Ccdc88a, Ccp110, Cd109, Cd44, Cdh11, Cetn3, Cfap20, Cfap36, Chodl, Cilp,
Cirbp, Cited2, Clec4n, Clta, Cndp2, Col14a1, Cpeb2, Cpne2, Cstad, Cstb, Cthrc1, Ctsk, Dcun1d5, Dmp1, Dtx3l, Dusp6, E2f5, Eda2r, Eid1, Emc10, Eml3, Entpd1, Nbl1, Ezr, F2r,
F8a, Faim, Fam13a, Fam171b, Fam241a, Fat1, Fbxl17, Ferry3, Fhit, Fkbp7, Fntb, Fstl1, Galk2, Galnt7, Gas2, Gbe1, Gbp2, Gbp3, Gch1, Gga2, Gja1, Gm20559, Gm5617, Gpr27, Gpsm2,
Gpx1, Gramd1b, Gusb, Gys2, Hexb, Hfe, Hmgn3, Cpd, Hprt1, Hspa2, Hspb3, Htatip2, Ice1, Idh1, Iffo1, Ifih1, Ifit1, Iigp1, Il13ra1, Il15, Ip6k2, Irx3, Itgav, Klf5, Klhl13,
Klhl23, Krt10, Krt222, Lancl1, Lgals3bp, LHFP, Lims1, Lix1l, Lrp11, Lrtm2, Lum, Lztfl1, Magohb, Mamdc2, Manba, Map2k3, Mdfic, Mettl15, Micu2, Mmp14, Morn2, Ms4a6b, Msh6, Msto1, Mtx2,
Mybph, Myh8, Myo1a, Nmi, Myo5a, Nectin3, Nfatc2, Nox4, Nptn, Nt5c, Nt5c2, Ntaq1, Ntf5, Nudt16, Lnpk, Nxn, Oasl2, Osbpl3, Pabir2, Pals2, Parp10, Parp12, Pcbd2, Perp, Pgm5,
Phf11d, Pi4k2b, Pibf1, Pik3cb, Pla2g4a, Plek, Plekho1, Plpp5, Postn, Ppic, Prex1, Prune2, Ptx3, Pxdn, Rab40b, Rad52, Rars2, Rgs2, Riiad1, Ro60, RP23-449F12.8, Rrad, Rras, Rrm2, Rtn3,
S100a4, Sacs, Samd9l, Sbk1, Scube2, Serinc5, Serpinb1a, Sesn3, Aig1, Spp1, Sike1, Slc35d1, Slc8a3, Slco5a1, Snn, Snord104, Spcs2, Spg21, Spire1, Sptssa, Srpx2, Stmp1, Strn4, Thbs3, Tle4,
Tlr4, Tmem119, Tmem250, Tmem62, Tmem71, Tnfrsf19, Tppp3, Traf3, Trim30a, Trim47, Tspan13, Ttc8, Uchl1, Ucp2, Vim, Vma21, Vopp1, Wdr6, Wsb1, Zfp46, Zfp52

Study: GSE14691
